Organism: Homo sapiens
Source: Enrichr library L1000 Kinase and GPCR Perturbations
Set type: genes differentially expressed after knockdown, knockout, mutation or overexpression of the named gene
Resource: https://clue.io/

Up-regulated or higher (300):
CCDC198, PLIN2, EIPR1, OR2J2, NCLN, SNX1, GOLGA8G, ZNF74, CTAGE1, CHRNA4, BACH1, TSGA10, YBX3, GDF11, PCNX2, ADCYAP1R1, STK38, ZNF208, PAPOLG, CDH9, DDX49, LIMD1, IST1, ABCD4, S1PR4,
LOC729799, SUOX, CACNA1B, ULK1, ADARB1, CRHR1, FBXW4P1, FRAT2, USP25, TBXA2R, PADI4, ADGRG3, CCR8, HCRTR2, ARHGEF7, LYPLA2, OBSCN, RAD52, IGH, ZBTB7A, SUGP1, PRLH, CHD9, HUNK, TRADD,
AOC4P, GAB1, MON2, SLC67A2, XRCC1, EXD3, ZNF710, GRIA1, C13ORF41, PRR13, AAK1, IFNA6, TSC1, ZNF75D, FBXO42, APBB2, CLCN1, RCE1, FLJ20712, RRP8, NCOR2, ZNF614, SHMT1, PRMT2, PKD2L1,
DPF3, MBNL1, NEU2, LILRA2, CCDC85B, SYP, LOC441601, SCRN3, JPH2, GON4L, DGCR8, BTBD7, OGG1, H2AC15, WDTC1, IFNA10, FKBP8, USP49, TAS2R4, ZFY, ST8SIA4, ZBTB44, ZZEF1, PI4KB, R3HDM1,
GLYAT, C14ORF56, ZNF473, SMARCD1, HMHB1, BTN2A3P, TBL1Y, CLIP1, OR7C1, MPPED1, OR12D2, RAD17, KCND3, OR2H2, SPACA1, SLC13A1, C5AR2, KCNK13, NCOA1, GDF5, PHF21A, USP22, OR7A10, LINC02249, DNAAF8,
WRNIP1, SENP3, LOC441204, MS4A2, BAP1, FRMD4B, ZNF696, MAU2, GNA15, RBMXL2, LILRA1, NTN3, ATF7IP, SSTR3, CD101, PLA2R1, LPAR2, PKD2L2, FAAP100, NPFF, SIN3B, REXO4, SYT12, ARHGEF11, FAM110D,
SAA3P, SETDB1, LINC00260, BCO1, PKDREJ, TP53AIP1, DTNB, ZNF771, SSBP2, ADAMTS7, SLC5A12, DEDD, ZNF211, IGSF9B, INSRR, PCDHA2, ZNF135, ASIC4, TRAF6, KIF1C, ZNF419, ARID5A, TCF3, ST3GAL5, AMELY,
PCDHGA11, ARHGEF18, DOP1A, H4C7, CALCOCO1, KLF17P1, CNNM1, ATPAF2, SLC30A4, RSBN1, CAMKK2, NPFFR1, SIM1, BOK, LIG4, ACSM5, APAF1, MIER2, CCL2, TOP3B, GRM8, IRAK4, ZFR2, HLCS, LOC100131510,
HRK, MIIP, DSTYK, QRICH1, ZNF613, RAP2B, ATP6V0A2, GJA8, PI4K2A, SLC12A9, NIN, PVT1, NOS2, ARNT, NDUFAF5, WDR48, ZSWIM8, SIGLEC8, NHERF4, FLJ42627, GPR176, CACTIN, CADM4, ISG20L2, SLCO4C1,
PLD1, AP3B1, NVL, MAP3K3, ITGB8, MKRN3, N4BP3, STX6, ROBO4, FRAS1, KNL1, HCN4, TBC1D13, ESS2, ANO2, CNKSR1, SETD4, NT5C2, RNF41, MTMR10, STEEP1, RABEP2, KCNAB3, BTRC, SMG6,
SP3P, IDUA, GCNT4, CEP135, NEIL1, MAGIX, NYX, POGZ, MVK, TFEC, MED13L, TNFSF12, HIP1R, EXOG, CCDC92, BCR, SLC22A2, ADAM20, PCDHA6, PDZD7, PHF20L1, PWP2, NF2, RAVER2, LMBR1L,
CCDC106, HERC3, SIX5, SAFB2, SCAND2P, MYF5, CRX, SCNN1D, NAT8B, IFNW1, MLL4, GPER1, MYB, RBP3, MTHFSD, LOC646934, GPR45, ATG4B, CHRNG, SMIM2, CNPY4, SH2D3C, TTC23, ZNF224, CEACAM21

Down-regulated or lower (300):
DLGAP1 HR44 FARP2 SNX29P2 MAS1 HTR1B EIF2B5 RPSA ELK1 NEK1 COPS5 RPS3A TULP1 KPLCE NPR2 FOXL1 NUP88 PRAMEF12 NRL PIK3R4 TPT1 CSF1 NCR2 ARHGAP28 SEMA3B
SLC19A3 PASK IL5RA GP6 GJD2 MDM2 GATA2 RPL32 EEF1A1 SQSTM1 VCP CSF2 RPL7 CLTB ATP6AP2 H2AC4 LPAL2 ELOVL5 PPP2R5E ZNF335 ADNP2 CGGBP1 FNTB RPL30 POU3F4
MELTF RBBP9 GAN GPR3 PRDM16 VAPB TSLIG2 PCBD1 GUCA1B DHX16 SMG7 UBE2V2 HS3ST3B1 NCR1 BET1L IL37 POU3F3 FRS3 PPP2CB BUD31 CNGB3 MED1 RPS18 RECQL5 RBPJL
TFDP3 IGLV4-60 RBM12 PUF60 INPP4B CHMP5 PPY2P PPIL6 ZNF24 ACHE SLC30A5 EMC9 CCN2 RUNX2 TNXB SLC35F6 LRP6 TCF7 IFT25 NPC1 LINC01711 MRPL19 SSTR1 CENPS MRM2
PTPRJ LRRC75B CDH10 IARS2 COQ2 GRM7 TRAV8-3 RPS17 IGHG1 TYRO3 BMP8B IFNB1 SYDE1 ZNF324B OR2H1 PSMB5 PRAMEF11 RPS23 H4C1 ZFR DAG1 CEP250 SGCD TMEM53 CETN3
TLL2 MYH15 ELOC TBC1D2B RASA1 NCKAP1 LOC100131532 CDKL5 SEC14L3 DLX6 CCT5 MRTFA FAM182B ZNF7 ASMT KCNJ9 OPRL1 CHAT RPS3 S100A4 KIF25 ENTPD6 GPR37L1 MDC1 LRRC37BP1
CDKN2A-AS1 IL23A EPHB1 ADAMTS8 CDC5L OR2S2 BMP8A ARFGEF2 HDAC2 ICMT STRN TUBGCP2 SLC7A5 LENEP SMARCA5 PFKFB1 KCNK7 ZBTB1 RPL23A RPL31 FBXO24 ABI2 ASIC3 JPH3 MED14
KMT2D CAMK1G EPOR TAF1A ABO GPR32 BAIAP2 H2BC3 ATP1B1 SPIDR MYH13 TFG C10orf95 ALOXE3 ZNF343 NRG2 ZSWIM1 GJA5 MCMBP HFE STK4 SMAD2 MAPK4 FGF8 NOCT
MTHFR ILRUN SOX1 NENF RPS15A GABRR2 RPS15 PRDM5 UBA2 SLC12A4 AGRP IL12RB1 DNAH3 EIF2S1 RPS13 LY9 BFSP2 SNED1 DSN1 PPP1R2 MCTS1 SCN5A P2RY2 GDF15 WDR55
INCENP H2BC15 TEDAR GNB5 LGALS13 RPL17 PGAP2 RPL22 COPS6 CCNK HOXB8 RPS10 BCCIP ARK2N PPCS SOX14 HTR3B PTCH2 CEBPB IPO7 CDC25C THTPA H4C13 RPL9 ERN1
KCNN1 TRIM48 HUWE1 ING2 PDPK1 MRPS18A PDAP1 CCHCR1 FOXN2 H1-1 KLF15 CD6 UFSP2 TMEM70 PNPLA4 KRT83 GLRA2 C3orf36 SLC38A2 RPS29 MGAT5 RPL41 RAD51B LGALS1 ADAM11
C22orf31 HOXD12 CPS1-IT1 COX11 MAST2 SYPL1 TRMO MCPH1 BRAF WNT8B RPS4X TAAR5 FRMD8 ITGB3 SCN9A PARK7 MRPS18B KRT38 CMKLR1 GTF2F2 RPS6 TOP3A PLCG1 IPO9 SFRP5

Set: MAP4K3 knockdown 96h HEPG2
